Organism: Homo sapiens
Source: Harmonizome dataset LINCS L1000 CMAP Signatures of Differentially Expressed Genes for Small Molecules
Set type: small molecule perturbation
Association: gene-small molecule associations by differential expression of gene following small molecule perturbation
Measurement: gene expression by L1000 assay

Increased expression (40):
- MCUB (mitochondrial calcium uniporter dominant negative subunit beta)
- SLCO4A1 (solute carrier organic anion transporter family member 4A1)
- MAP7 (microtubule associated protein 7)
- HSPA1A (heat shock protein family A (Hsp70) member 1A)
- CHMP4A (charged multivesicular body protein 4A)
- FTH1 (ferritin heavy chain 1)
- ASRGL1 (asparaginase and isoaspartyl peptidase 1)
- SLC39A8 (solute carrier family 39 member 8)
- MAP3K5 (mitogen-activated protein kinase kinase kinase 5)
- ZNF586 (zinc finger protein 586)
- AMIGO2 (adhesion molecule with Ig like domain 2)
- CDH11 (cadherin 11)
- SLC1A1 (solute carrier family 1 member 1)
- CHST15 (carbohydrate sulfotransferase 15)
- CDC42BPA (CDC42 binding protein kinase alpha)
- CLIC4 (CLIC family member 4)
- CLEC11A (C-type lectin domain containing 11A)
- TM4SF1 (transmembrane 4 L six family member 1)
- TPD52 (tumor protein D52)
- S100A8 (S100 calcium binding protein A8)
- INHBA (inhibin subunit beta A)
- MT1M (metallothionein 1M)
- BASP1 (brain abundant membrane attached signal protein 1)
- EMP3 (epithelial membrane protein 3 (MAM blood group))
- 1060P11.3
- GCLM (glutamate-cysteine ligase modifier subunit)
- CXCL5 (C-X-C motif chemokine ligand 5)
- HMOX1 (heme oxygenase 1)
- HMGCS1 (3-hydroxy-3-methylglutaryl-CoA synthase 1)
- TSPYL5 (TSPY like 5)
- TRIM2 (tripartite motif containing 2)
- CPM (carboxypeptidase M)
- SLC7A11 (solute carrier family 7 member 11)
- TXNRD1 (thioredoxin reductase 1)
- ALDH1A1 (aldehyde dehydrogenase 1 family member A1)
- BAG3 (BAG cochaperone 3)
- SLC3A2 (solute carrier family 3 member 2)
- KRT6B (keratin 6B)
- CD52 (CD52 molecule)
- SLC2A3 (solute carrier family 2 member 3)

Decreased expression (23):
XIST PDGFC MOXD1 NREP TGFBR2 TNFSF10 IGHM SRSF6 ISG15 GNAS FLRT3 CXCL14 AKAP12 STK39 ERAP2 CCN3 FSD1 TFPI LAPTM4B RGS1 IFIT1 RNF128 FEZ1

Set: BRD-K81225797_-666_HEPG2_6.0_h_10.0_um
